Gene list: Hexachlorophene-8 mg/kg in Corn Oil-Rat-Liver-3d
Species: Rattus norvegicus
Database: Enrichr library DrugMatrix
Set type: genes differentially expressed in rat or human cells and tissues after a compound
Resource: https://ntp.niehs.nih.gov/drugmatrix/

Up-regulated or higher (304):
A2m, Aadat, Aasdhppt, Abat, Acaa1b, Acly, Acsm2, Acss2, Acta2, Adamts1, Adh1c, Adtrp, Ahcy, Akr1c14, Aldh3a2, Aldh6a1, Ankrd13c, Aox1, Apcs, Apoa2, Apoc1, Arl8b, As3mt, Asgr1, Atf3,
Atp1b1, Atp5f1a, Atp5f1c, Atp5mf, Atp5pb, Atp6ap2, Azgp1, Bcap31, Bckdhb, Bkgd, Bnip3l, Btg2, C18h18orf32, C1galt1c1, C1s, C2, C3, C4bpa, C9, Cavin3, Ccl6, Cd302, Cd63, Cdc50a, Cdo1,
Cdv3l1, Cept1, Ces1c, CES5, Cfi, Chchd3, Chdh, Chka, Chmp5, Chpt1, Churc1, Cisd1, Clpx, Clta, Cmc1, Cops2, Cox7b, Cp, Cpq, Crb3, Ctla2a, Ctsh, Cycs, Cyp2c11, Cyp2c22,
Cyp2c6, Cyp3a18, Cyp3a23-3a1, Cyp3a9, Dars1, Depp1, Dpys, Dram2, Dstn, Dusp11, Dusp3, Dyrk2, Ebpl, Eef2, Ehhadh, Eif4e, Eif5, Emc3, Enc1, Enpp1, Enpp3, Erlin1, Etf1, Etfb, Ethe1,
F5, Fahd2a, Fasn, Fbp1, Fetub, Fgb, Fgf9, Fmo5, Ftcd, Fyttd1, G0s2, Gadd45a, Gars1, Gbe1, Gck, Gk, Glrx3, Gls2, Gnmt, Gpat4, Gpm6a, Gsta3, H2az2, Hao2, Havcr1,
Hdip1, Hebp1, Herpud1, Hmgn1, Hmgn3, Hnrnpm, Hp, Hrg, Hsd17b10, Hsd17b6, HSD3B, Hspa5, Hspa8, Icam1, Idi1, Ifrd1, Il1rap, Il6r, Insig2, Itih4, Jun, Kctd6, Khk, Klf6, Kmo,
Krcc1, Lactb2, Lamp1, Lamtor2, Ldhal1, Lias, Lipc, LOC366772, Lrpprc, Lsm5, Ltap1, Luc7l2, Lurap1l, Lypla1, Mal2, Mbl1, Med21, Mgat4b, Mgst1, Mpc1, Mpnd, Mrpl30, Mrpl32, Mrpl53, Mrps23,
Mrps33, Mrps35, Msrb1, Mtarc2, Mtss1, Napg, Naxd, Ndfip1, Ndufa5, Ndufb5, Ndufb7, Ndufs7, Ndufv2, Nifk, Nit1, Nit2, Nme2, Npm1, Nr1h3, Nrep, Nubp1, Nudt4, Nupr1, Oaf, Orm1,
Os9, Osbpl9, Pacc1, Pah, Park7, Parp16, Pcbp1, Pck1, Pcolce, Pdia5, Pex5, Pgrmc1, Phb2, Pmvk, Pnrc1, Polg2, Pon1, Pop5, Ppcs, Ppp1r3c, Prxl2b, Psma4, Psma5, Psmb4, Pxmp2,
Pyroxd2, Rab17, Rab5a, Rab5if, Rarres2, Rbbp7, Rbm39, Retreg1, Rfk, Rida, Rnase4, Rnf130, Rpl39, Rps11, Rps17, Rps19, Rps20, Rps8, Rpsa, Sar1b, Sccpdh, Scp2, Sdcbp, Sdf4, Sdhd,
Sds, Selenof, Selenoh, Selenop, Serpina10, Serpina11, Serpina3c, Serpina3n, Serping1, Skic8, Slc19a2, Son, Srsf11, Stac3, Stard10, Stat3, Sult1a1, SULT1C1, Sult1e1, Tbca, Tgif1, Tgoln2, Timm10, Tmem150a, Tmem176a,
Tmem183a, Tprg1l, Tsc22d1, Tsc22d3, Tsku, Ttc13, Txn1, Uba2, Ube2b, Ube2g2, Ube2l6, Ube2v2, Ugp2, Ugt2b15, Uqcrh, Use1, Vdac3, Vmp1, Vtn, Wbp1l, Xpc, Ybx3, Yipf1, Zc3h15-ps3, Zfand6,
Zfp354a, Zfp36, Zfp36l1, Zfp638

Down-regulated or lower (296):
Aadac, Abcb11, Abcb6, Abcc6, Abhd14b, Abi1, Abtb2, Acaa2, Acadl, Acadm, Acadvl, Acox1, Acsl1, Acsl4, Adora3, Akr1a1, Akr1d1, Akt1, Alad, Alas2, Alb, Amacr, Amfr, Ang, Anp32a,
Apoa1, Apoa5, Apoe, Araf, Arf4, Arl6ip5, Asgr2, Asic3, Atp5mc1, Atp5mc2, Atp5mc3, Atp5po, Avpr1a, Baat, Banf1, Bet1, Bsg, Ca3, Calm3, Capn15, Cbs, Ccdc126, Ccs, Cd14, Cdc42,
Cdh1, Chst10, Cideb, Clcn1, Clec4f, Col18a1, Col4a1, Comt, Cops9, Copz1, Coq9, Cox5a, Cpn1, Crem, Csad, Cth, Ctsc, Cyb5a, Cyp2e1, Cyp2f4, Cyp4f6, Cyp51, Dapk1, Ddc, Decr1,
Dennd5a, Dgat2, Dhrs1, Dhtkd1, Dio1, Dmgdh, Dnase1l3, Dpyd, Dusp2, Dusp7, Dynll1, Ei24, Eif2s1, Eif4g2, Eln, Enpp2, Ephx1, Ephx2, Faap24, Fabp1, Fabp7, Fads1, Fah, Fbxo9, Fcna,
Fem1b, Fkbp1a, Fmo1, Fth1, G6pc1, Gabarap, Gamt, Gc, Gch1, Gckr, Gclc, Gda, Gdf15, Ghdc, Gjb1, Glod5, Glyatl2, Gne, Grhpr, Grn, Grpel1, Gstm1, Gstt3, Gucy1b2, Haao,
Hadh, Hadhb, Hand1, Helz2, Hibadh, Hmga2, Hmgcs1, Hpn, Hsd17b2, Iah1, Ibsp, Id3, Ier2, Igfbp3, Inhbe, Itih3, Kat2b, Katnbl1, Kcna2, Pnp, Kmt2b, Kynu, Lamtor1, Ldha, LOC100125365,
LOC120101643, LOC302085, LOC685548, Lrp11, Mag, Manf, Map2k5, Mapk6, Masp2, Mdh2, Mgat1, Mgat3, Mif, Mmp2, Mogs, Mpst, Mrpl17, Mrpl28, Mrps12, Mrps5, Msmo1, Mst1, Mtarc1, Mvd, Napa,
Naxe, Ncln, Ndufb11, Ndufs6, Nedd4, Nedd8, Nipsnap1, Nlgn2, Nme1, Npc2, Nptxr, Nsdhl, Osgin1, Oxa1l, P4hb, Pabir1, Pdia3, Pecr, Pemt, Perp, Pgam1, Pgap6, Pigr, Pklr, Plaat3,
Plac8, Plg, Plpp3, Pc, Prdx1, Prdx2, Proc, Prodh2, Prph, Psma2, Psmd3, Psmd4, Psmg1, Psph, Pts, Pttg1ip, Rack1, Rbp1, Retsat, RGD1561181, Rnf10, Rnf114, Rnf5, Rnls, Rpl10,
Rpl10a, Rpl12, Rpl29, Rpl6, Rps10, Rps15, Rps6, Rrp7a, Sc5d, Scarb1, Sdhb, Sephs2, Serf2, Serpina3m, Serpind1, Serpini2, Sert1, Shmt2, Sigmar1, Slc10a1, Slc22a18, Slc22a7, Slc25a10, Slc25a25, Slc25a3,
Slc25a30, Slc27a2, Slc34a2, Slc37a4, Slc38a3, Slc6a13, Slpi, Smad5, Smpd1, Snw1, Sod1, Sparc, Spp2, Sptbn1, Srsf5, Ssr2, Stat2, Stmp1, Sult2a1, Swi5, Tacr1, Tgm2, Timm8a1, Tln2, Tmbim6,
Tmed10, Tmed9, Tmem256, Tor1b, Tpt1, Trim28, Tst, Ttn, Tuba1b, Tubb4b, Tubb5, Ubqln1, Upb1, Uso1, Usp18, Usp5, Vps29, Vps51, Wbp2, Ypel3, Znrf1
